Gene set: IPMK KD human GSE49658 sample 1814
Species: Homo sapiens
Database: Enrichr library Gene Perturbations from GEO
Study: GSE49658
Set type: genes differentially expressed after knockdown, knockout, mutation or overexpression of the named gene
Resource: http://www.ncbi.nlm.nih.gov/geo/

Up-regulated or higher (323):
C1orf52, RND3, SLC16A10, PHLDA1, MAP1A, INPP4B, PTPRJ, CBLB, ABCA1, HSPB8, EXT1, ITGB1, TMEM158, GAB2, TNFSF9, CD24, CD47, ZSWIM6, TM4SF18, MYL4, CLDN1, HLA-DMB, PYGB, MOK, SACK1H,
ERVMER34-1, TSPAN9, TM9SF2, MSN, ALPL, GLRX, WWTR1, NDRG1, CDKN1A, SNORD13, MXD1, P4HB, SCGB1D2, GRAMD2B, ITM2B, MYOM1, ARCN1, PRNP, OGFRL1, ATOSA, TMEM184B, HPS5, SLC2A1, C1S, IGF2BP2,
DNAJB9, KCNJ2, CDH2, EHD4, HM13, SLC2A12, CERT1, MED4, MALL, L3HYPDH, CCN1, MPZL1, TMEM45A, TRIB1, SLC35F5, EPDR1, H2BC5, FOLR1, SOSTDC1, MMP28, PGM3, UST, DENND5B, ATXN7L3, SAV1,
COL4A1, LIMA1, ARSJ, MYC, PTPRG, CAMSAP2, BRWD3, ANKRD33, SLC35A3, GADD45A, RNF13, NMI, VCAN, SERPINH1, HMGA1, CRABP2, EDN2, IL1A, RNASET2, NEU1, FAM217B, DDIT3, KLF2, SPAG9, EMILIN2,
VPS4B, HS3ST1, BNIP3, SERPINE1, SURF4, SLC49A4, OTOF, CXADR, SLC35B3, TLN2, LBH, SLC20A1, WLS, SCPEP1, WIPI1, B4GALNT1, CCND1, SPATS2L, PEG10, OPTN, MPC2, CA2, PABPC4, JKAMP, S100A16,
H2AC6, NKIRAS1, MKNK2, TUBB4A, FSTL1, RAB15, ATP6V0E1, ARL4D, EPAS1, ST3GAL5, MANSC1, SLC38A2, APLP2, H2BC12, GPX3, MBTPS2, UBE2H, QPRT, SH3D19, UBE2D4, MPC1, ABCC4, ASAP2, WASL, SPPL2A,
ABHD3, CALU, ANXA4, ADGRL2, ARL5B, GLS, CYB5R1, SGIP1, RGS2, BPNT2, MICALL1, MFGE8, FLRT3, CFAP119, RWDD2A, TMED10P1, SLC39A6, RPPH1, ATP1A1, HLA-DMA, ALKBH6, VASN, PDHX, KRT19, SERPINB8,
PROCR, TMED7, SUCLA2, FNBP1, TGFBR2, CXXC5, PON2, CITED4, ARRDC4, TDO2, MYO5A, FAM222B, CCN2, NELL2, SSR1, SYBU, RDH10, CYP2C18, SOWAHC, IRS2, ADM, YIPF6, DLX5, SLC4A11, ST6GALNAC1,
ALDH2, ENC1, CD44, LTBR, YWHAG, ITPK1, PRUNE2, PTGER2, GPC3, CALCRL, PHTF1, CA12, TRPC6, UBE2K, RAB40B, VAPA, ERO1A, FAM43A, FOS, WDR47, TNFRSF12A, GCNT3, TNNC1, PTGES, CA8,
MBOAT1, NABP1, CEMIP2, RMC1, SLC35D2, SGK1, GFPT1, ATP6V1A, RNASEL, NFYA, HKDC1, TMOD1, LRRC31, COQ10B, SNAR-A1, KDELR2, ANXA2P1, MAP4K3, F2RL1, ATP1B1, CYP4F11, RBMS2, SEC61A2, RCN1, PLOD2,
USP38, DHRS2, GCLM, PCGF5, SCGB2A1, SPP1, ALCAM, KDELR3, GDF15, PPP2R5A, ANKRD13C, FTH1P3, PABPC1, WASF3, DUSP5, DAPK1, SOST, LGALS3, BIN1, GON7, ZNF503, ERLEC1, NETO2, FAT1, ICAM2,
YIPF1, HTATIP2, B4GALT4, DESI2, CTH, CLCF1, CROT, STX3, WNT7B, CEBPD, RNF149, VLDLR, MLLT11, HOXA5, C19orf33, CST3, MAPRE3, TSPAN13, CD33, PRODH, GPX8, CTSD, COG6, SLC7A5, FNBP1L,
HEG1, TRNP1, RHOB, DGKB, VMP1, SH3GLB1, TRIB2, ZBTB4, EMP1, TIMP2, TMBIM1, CLPX, GALNT1, DRAM1, ANXA5, ACBD3, H2AC18, PROS1, YPEL5, MBNL2, CYB5R2, NDFIP2, LCLAT1

Down-regulated or lower (277):
ACAD9 ACADM ACAT2 ACBD7 ACTG2 AGO2 ALDH3A2 ALDH6A1 APOBEC3B ARF2P ARHGAP33 ARIH2 ARL14EP ARL2 ARPIN ARPP19 ASF1B ASMTL AURKA AURKB B2M BARD1 BCKDHA BIRC5 BLACAT1
C12orf76 CAND2 CCDC28B CCNB2 CCNF CCP110 CDC20 CDC25C CDC45 CDC50A CDK10 CDK2 CDT1 CENPK CENPM CEP55 CHAF1B CHMP1B CNIH2 CNN1 CNOT6 CNOT7 COL2A1 COLGALT1 COMMD2
CRIP1 CRIP2 CTSV CUL5 D2HGDH DBNDD2 DCTPP1 DEFB1 DFFA DHRS11 DHRS4 DHRS4L2 DNAJC8 DNAJC9 DNALI1 DNPH1 DPM3 DYNC1LI2 E2F2 EIF2B1 ELOVL5 FAHD2B FAM120A FANCE FANCG
FDPS FEN1 FGFR3 FKBP5 FN3KRP FSCN1 G3BP1 GINS2 GINS3 GINS4 GLIPR2 GNG10 GNPDA1 GPT2 GRSF1 GSDMD GSE1 GSTM3 GSTO2 GTF2IRD2B GTSE1 GYG2 H3-3B HAT1 HAUS4
HAUS7 HES5 HEY1 HEYL HIRIP3 HNRNPA3 HPRT1 HROB HSD17B8 IDI1 INTS1 INTS9 ITPKA JPT2 KAT8 KIF15 KIF20A KIF2C KIF4A KIFC1 KLHDC8B KNTC1 LAS1L LASP1 LMNB1
LOC100420587 LRP3 LRRC20 LRTOMT LYL1 LZIC MAGOH MANF MAP6D1 MARCKS MCM4 MCM7 MIS18A MIX23 MRPL52 MT1A MT1E MT1F MT1G MT1H MT1M MT2A MTAP MTHFD1L MTMR11
MTURN MXD3 NAP1L4 NAPRT NASP NDE1 NDUFS7 NENF NQO1 NSF NUDT1 NUP37 NUSAP1 PAQR4 PAQR8 PBK PDE7B PDXK PEX11B PFAS PHB1 PHGDH PIGQ PLAC8 PLK1
PMM1 PNMA2 POC1A POLA1 POLA2 POLE2 POLE3 PPM1F PPP1CB PRR11 PRRX2 PRTFDC1 PXMP2 RAB22A RABGAP1 RAI14 RCN2 RDM1 RFC5 RFWD3 RMI2 RNF10 RNPEP RPL15 RPL28
RRAGA S100P SAAL1 SCARNA9 SEC23A SELENOT SEM1 SERBP1 SF3A3 SGSM2 SH3GL2 SHMT1 SKP2 SLC25A15 SLC25A22 SLC2A4RG SLC33A2 SLC35G1 SLC37A4 SLC7A1 SMAD5 SMAD6 SMG5 SMIM19 SNTB2
SOBP SPACA9 SPC24 SPMIP6 SPOUT1 SRSF6 SSRP1 STX16 STYX TACC1 TAGLN TCEAL3 TDG TEDC2 TFDP1 THNSL1 TIMELESS TIMM10 TIMM8A TK1 TM7SF3 TMEM135 TMEM218 TMEM256 TMSB15A
TNRC6B TOMM34 TPD52 TSR2 TST TTF2 TTLL5 TUBB2B UBAC1 UBE2E1 UBE2J1 UBL4A UBLCP1 USP47 VBP1 VCF2 VHL VMA21 WDR54 ZDHHC16 ZDHHC6 ZFP90 ZNF22 ZNF467 ZNF573
ZNF689 ZSWIM1
